Gene list: CRCGN015_MCF10A.TP53.M_24H:F07
Species: Homo sapiens
Database: Harmonizome dataset Carcinogenome Chemical Perturbation Carcinogenicity Signatures
Description: hexachlorocyclopentadiene 101.47 um perturbation at 24 h in MCF10A.TP53.M (Carcinogenome)
Set type: small molecule perturbation
Association: gene-small molecule perturbation associations by differential expression of gene following small molecule perturbation
Measurement: gene expression by L1000 assay

Increased expression (28):
CCDC92, ABCC5, MAP7, KLHL21, WIF1, LAGE3, E2F2, FGFR4, ACAA1, SATB1, MKNK1, ATP6AP1, ASB9, CLCN5, RPL10L, DENND2D, DDX5, CDC25C, VCP, FAM3A, MERTK, TH, ATP5F1E, APTX, PIWIL2,
ITGA9, KANK1, PRM2

Decreased expression (16):
HACD3, NPDC1, AKR7A2, CDC20, AKR7A3, ANKRD10, CD81, RGS2, DUSP5, CBY1, OBI1, RMC1, MED8, ASTE1, TPP2, UEVLD
